Organism: Homo sapiens
Source: CM4AI KOLF21J CRISPRi Gene Perturbation Atlas, Harmonizome

Up-regulated genes (275):
EPHB3 TNIP3 ZNF581 MYEOV C1QL3 SEL1L2 TMEM132D UCN ALOX15 ATP2B3 EIF1 LHX2 OR52E5 ADH6 THBD WDR5 NLRP14 SFRP4 VSTM5 HLA-DMB SUSD2 ANKRD60 MBOAT4 RP9 STEAP4
AURKAIP1 GJA3 LDHD CABP4 CLCNKB MKKS NADK FAM177B PCDHA3 TRIM46 SPAG8 LY6H IGDCC3 C22orf31 MAMDC2 RGS21 TAGLN PPEF2 TENT5D RUNDC3B HHATL EGR3 C11orf87 PCDHGA4 KLHL41
SPEGNB UGT8 LOC124903372 STING1 UCP3 NMUR1 ARL5C ANKRD13D CDH13 GFRA2 ARHGEF15 NANS NEK3 IRX1 MAGEC3 DCST1 IRAG2 SGPP2 GJC1 CCR6 OPA1 FXYD3 PEAK3 LY96 DNAH6
FRMD7 GZMM CD86 DICER1 MRC1 CAVIN2 TLR8 CCN4 HBG2 CLIC5 STAB1 FAM90A26 NANOS3 PAX2 CYP2E1 OLFM4 SLC4A8 AMBP PRM1 GSTT2B PCDHGA7 POU2AF1 NADSYN1 GNLY WNT2
EID1 CNTF LIMS3 TMPRSS11F OASL DCAF12L1 HSPD1 EBF2 C7orf57 DNAJC5B VPS37D NDUFS2 DCAF8 SNX16 TTLL2 DDC NPIPB8 STRA8 CD6 PDPN PAQR6 RAB9B CABCOCO1 ENPP6 ITPRIPL2
CENPM DMP1 ABHD16B SUN3 SNX31 PF4V1 HRG CLEC6A NR5A1 DOCK2 JMY CYP4A22 EIPR1 POU3F2 ENTHD1 NOTUM RNF44 CEACAM8 ITGAL TREM2 APOF GRXCR1 WFS1 GABRA4 SLC22A9
SPATA25 MYOZ2 TMEM141 GALNTL5 LRRC32 OSR2 NNMT RSPH4A LIX1 TCERG1L NDP C19orf67 ACSL6 OR6A2 ANAPC15 CCNB2 GPR12 TRADD AHDC1 REP15 C3orf80 WDR59 VAX2 VPS16 SERPINE1
GNG8 PRSS37 NLRP1 LHX6 CFAP47 PNP KCNH3 PRODH2 CDC42SE2 SOCS2 TKT CARD18 KIF21B CIROZ TDRD9 CLEC18B TRIM55 SPINK14 SPINT3 SHISA3 ABHD17A COX8C IGFL3 CALML6 MS4A5
BRINP2 GDAP1 RAD9B PLBD1 CABP7 UBQLN4 SOD2 MDGA1 AKR7A3 H2BC1 STYXL2 PARP15 CACNA1C PRB4 PNMA8B AMIGO3 SH3BGRL ERAL1 CCDC154 PDE1A CHRNA6 RAD51B SPMAP1 SSTR1 AZGP1
OLIG3 ADAMTSL1 DKK2 GATA6 CFAP157 APOBEC3G BIRC7 SLC9C2 TTC9B DUSP15 SCN10A SLC23A3 LIPH MUC6 TARM1 SPATA45 SERPINE3 CGA NOTCH2NLA EEF1AKMT4 CYGB CA14 PCDHGA11 CCDC27 IRX4
TRIM77 ZEB2 EMILIN1 SRARP ARTN CNR2 PROP1 FOSB ANKRD54 PRSS21 HNF4A CEP295NL CD8B2 SDF2L1 NUGGC RAB3B CPLX4 SMCO3 ZCCHC12 LKAAEAR1 UFSP2 PCDHB7 DERA SLC66A2 C1orf232

Silenced gene: MAP1LC3B
